Organism: Homo sapiens
Source: ChEA3 benchmark signatures
Content: genes that go up after a single transcription factor is knocked out, knocked down or overexpressed (GEO study)

Genes (108):
- UGCG (UDP-glucose ceramide glucosyltransferase)
- DIO2 (iodothyronine deiodinase 2)
- TMSB4X (thymosin beta 4 X-linked)
- GNG11 (G protein subunit gamma 11)
- CNIH1 (cornichon family member 1)
- SOD2 (superoxide dismutase 2)
- PDE4DIP (phosphodiesterase 4D interacting protein)
- GJA1 (gap junction protein alpha 1)
- COL12A1 (collagen type XII alpha 1 chain)
- H3-3B (H3.3 histone B)
- ADAMTS12 (ADAM metallopeptidase with thrombospondin type 1 motif 12)
- GLIPR1 (GLI pathogenesis related 1)
- MT-ND4 (mitochondrially encoded NADH dehydrogenase 4)
- GRAMD1B (GRAM domain containing 1B)
- RCN1 (reticulocalbin 1)
- LUM (lumican)
- NFKBIZ (NFKB inhibitor zeta)
- TLN1 (talin 1)
- FBN1 (fibrillin 1)
- C3 (complement C3)
- CDC50A (cell division cycle 50 P4-ATPase accessory subunit A)
- HM13 (histocompatibility minor 13)
- PGAM4 (phosphoglycerate mutase family member 4)
- KIF1C (kinesin family member 1C)
- B2M (beta-2-microglobulin)
- FSTL1 (follistatin like 1)
- PCBP2 (poly(rC) binding protein 2)
- FN1 (fibronectin 1)
- MARCKSL1 (MARCKS like 1)
- FXYD5 (FXYD domain containing ion transport regulator 5)
- C1S (complement C1s)
- EPAS1 (endothelial PAS domain protein 1)
- THBS1 (thrombospondin 1)
- CNN3 (calponin 3)
- TPT1 (tumor protein, translationally-controlled 1)
- LAPTM4B (lysosomal protein transmembrane 4 beta)
- LOX (lysyl oxidase)
- HTRA1 (HtrA serine peptidase 1)
- WNT5A (Wnt family member 5A)
- MCAM (melanoma cell adhesion molecule)
- STC2 (stanniocalcin 2)
- CALM2 (calmodulin 2)
- FAM20C (FAM20C golgi associated secretory pathway kinase)
- SLC1A5 (solute carrier family 1 member 5)
- IGFN1 (immunoglobulin like and fibronectin type III domain containing 1)
- NAMPT (nicotinamide phosphoribosyltransferase)
- TMED5 (transmembrane p24 trafficking protein 5)
- ACSL4 (acyl-CoA synthetase long chain family member 4)
- ITGA5 (integrin subunit alpha 5)
- SEC22B (SEC22 homolog B, vesicle trafficking protein)
- IL1B (interleukin 1 beta)
- GNAS (GNAS complex locus)
- PVR (PVR cell adhesion molecule)
- MT-ND5 (mitochondrially encoded NADH dehydrogenase 5)
- ITGB1 (integrin subunit beta 1)
- NT5E (5'-nucleotidase ecto)
- ADAMTS1 (ADAM metallopeptidase with thrombospondin type 1 motif 1)
- MT2A (metallothionein 2A)
- COL5A1 (collagen type V alpha 1 chain)
- TGFB2 (transforming growth factor beta 2)
- CXCL5 (C-X-C motif chemokine ligand 5)
- SELENOT (selenoprotein T)
- TGFBI (transforming growth factor beta induced)
- STC1 (stanniocalcin 1)
- KPNA2 (karyopherin subunit alpha 2)
- TNFRSF10B (TNF receptor superfamily member 10b)
- ARL6IP1 (ARL6 interacting reticulophagy regulator 1)
- IDH1 (isocitrate dehydrogenase (NADP(+)) 1)
- CALU (calumenin)
- CBFB (core-binding factor subunit beta)
- SRGN (serglycin)
- CXCL8 (C-X-C motif chemokine ligand 8)
- TNC (tenascin C)
- TGFBR2 (transforming growth factor beta receptor 2)
- MT-ND6 (mitochondrially encoded NADH dehydrogenase 6)
- COL1A1 (collagen type I alpha 1 chain)
- RPL39 (ribosomal protein L39)
- TGFBR1 (transforming growth factor beta receptor 1)
- CLDN12 (claudin 12)
- C1R (complement C1r)
- CLDN11 (claudin 11)
- RNASE12 (ribonuclease A family member 12 (inactive))
- TFPI2 (tissue factor pathway inhibitor 2)
- RPLP1 (ribosomal protein lateral stalk subunit P1)
- MT-ND2 (mitochondrially encoded NADH dehydrogenase 2)
- MT-ND1 (mitochondrially encoded NADH dehydrogenase 1)
- NREP (neuronal regeneration related protein)
- YBX3 (Y-box binding protein 3)
- CTNNB1 (catenin beta 1)
- PLOD2 (procollagen-lysine,2-oxoglutarate 5-dioxygenase 2)
- MMP14 (matrix metallopeptidase 14)
- FKBP1A (FKBP prolyl isomerase 1A)
- TGM2 (transglutaminase 2)
- RAI14 (retinoic acid induced 14)
- SLC39A6 (solute carrier family 39 member 6)
- CXCL6 (C-X-C motif chemokine ligand 6)
- MT-ND4L (mitochondrially encoded NADH 4L dehydrogenase)
- RAB32 (RAB32, member RAS oncogene family)
- NNMT (nicotinamide N-methyltransferase)
- PABPC1 (poly(A) binding protein cytoplasmic 1)
- EDIL3 (EGF like and discoidin domains 3)
- UHMK1 (U2AF homology motif kinase 1)
- FERMT2 (FERM domain containing kindlin 2)
- SPARC (secreted protein acidic and cysteine rich)
- CD164 (CD164 molecule)
- HMGA2 (high mobility group AT-hook 2)
- COL7A1 (collagen type VII alpha 1 chain)
- EEF1A2 (eukaryotic translation elongation factor 1 alpha 2)

Experiment: PHF20 SHRNA H1792 HUMAN GSE82115 RNASEQ UP
